Pravastatin-1200 mg/kg in Corn Oil-Rat-Liver-1d
Rattus norvegicus, Enrichr library DrugMatrix

Set type: genes differentially expressed in rat or human cells and tissues after a compound
Resource: https://ntp.niehs.nih.gov/drugmatrix/

Up-regulated or higher (243):
Tmem256, Enpp2, Mtarc2, Bri3, Sec31a, Rdh5, Tspan12, Rpl6, Mat1a, Sub1, Smad5, Nedd8, Cbr4, Sar1b, Clns1a, Gstm1, S100a16, Apoc1, Psmb9, Emc10, Hmgcr, Nfe2l2, Orm1, Gjb1, Mbl1,
Rpl10, SULT1C1, Pold4, Nptxr, Maob, Arpin, Cenatac, Dcxr, Slc22a18, Adi1, Tuba1b, Tmem41a, Vdac2, Mrps25, Sult1e1, Cstb, Hsd17b2, Tbce, Yipf1, Ttc1, Serpina3c, Smpd1, Tmem176a, Dctpp1, Atp5f1d,
Map2k5, Dusp11, Serpina10, Me1, Fcna, C18h18orf32, Yipf5, Eif5, Acsm2, Nherf1, Pdia4, Prodh2, Cd63, Itm2c, Dnajc15, Fads1, Atp1b1, Rps19, Uqcc2, Psmd2, Alad, Mpst, Tsku, Nsdhl, Acadm,
Cyp2c11, Mgat1, Ndufb8, Copb2, C1qc, Uso1, Inmt, Cpt1a, Psmb7, Slc22a7, Lage3, Ubxn6, Ctbp1, Htra1, Vps29, Wfdc2, H1f0, RGD1564906, Mrpl17, Gbe1, Samm50, Trir, Timm8a1, Bola1, Golga7,
Ces1c, Rps15, Timm13, Atp6v1c1, Isyna1, Ebp, Apcs, Ppp1cc, Sccpdh, Selenop, Acss2, Pnpla2, Nae1, Use1, Lss, Rarres2, Unc50, Cpt2, Zfp260, Usp3, Rack1, Lias, Mvd, Cdc42, Grn,
Alas2, C1qa, Pgam1, Cops4, Clec4f, Mpc1, Prdx4, Rnf10, Hadh, Pabir1, Cideb, Actl6a, Gstp1, Abcb6, Rbis, Msrb1, RGD1565157, Pfkfb1, Rdh11, Tst, Cops9, Mvk, Rpl12, Mrpl14, Wbp2,
Tprg1l, Msmo1, Sc5d, Hsd3b7, Rheb, Pgls, Cyp2c6, Acadvl, Mpnd, Ap2m1, Mrpl16, Cope, Macroh2a1, Tmem97, Serf2, Rab11a, Rps10, Fmo1, Hspb8, Zfp36l2, Dsp, Naxe, Usp18, Pemt, Ctsf,
Amigo3, Serp1, Dohh, Stac3, Ahcy, Babam2, Hao2, Shmt2, Glyatl2, Sqle, Selenow, Pccb, Gck, Ugdh, Urod, Nfe2, Psme1, Tmem254, RGD1563521, C13h1orf115, Rnh1, Pxmp4, Sdf2l1, Anpep, Gsta2,
Slc66a2, Isca2, Mrps7, Sparcl1, Tyrobp, Paxx, Tubb4b, Pmvk, Grpel1, Spp2, Clk4, Tmem223, Copz1, Pip4p1, Plk2, Chkb, Retsat, Aacs, Gmppa, Hsd17b7, Usp38, Apoa2, Slc35b3, Dnpep, Cxcl9,
Nap1l4, Apoe, Mtarc1, Nr1i2, Tbca, Psma6, HSD3B, Arap1, Atp5mc2, Ube2l6, Idi1, Hspa8, Ephx2, Psmb10, Ddc, Tmem14c, Slc37a4, Ugt2b15

Down-regulated or lower (357):
Aadac, Aadat, Abcb11, Abcc6, Acaa1b, Acaa2, Acat1, Acly, Acp2, Acsl1, Adh1c, Adora3, Adss2, Adtrp, Auh, Ak3, Akr1a1, Akr1c14, Alb, Alcam, Aldh3a2, Aldh6a1, Amfr, Ang, Aox1,
Apoa1, Apoa5, As3mt, Atg12, Atp5f1a, Atp5f1c, Atp5mc1, Atp5mc3, Atp5mf, Atp5pb, Atp5po, Avpr1a, Azgp1, Baat, Bach1, Banf1, Bcap31, Bckdhb, Bmp1, Btf3, Bzw1, C10h5orf15, C1qb, C1qbp, C2,
C3, C4bpa, C4bpb, C9, Ca3, Canx, Ccdc47, Ccl6, Ccz1, Cd74, Cdc50a, Cdc5l, Cdh1, Cdo1, Cdv3l1, Cfi, Chchd3, Chmp5, Chpt1, Churc1, Cisd1, Clp1, Clpx, Clta, Cnot2,
Comt, Cox7b, Cp, Creg1, Crot, Csrp1, Cth, Cxxc5, Cyb5a, Cycs, Cyp1a2, Cyp2c22, Cyp2e1, Cyp3a18, Cyp3a23-3a1, Cyp51, Ddx6, Decr1, Dek, Dgat2, Dhtkd1, Dnajc3, Dpyd, Dpys, Dstn,
Dynlt3, Ebpl, Ece1, Echdc1, Echs1, Eci3, Eef1b2, Eef1g, Ehhadh, Eif2s1, Eif2s2, Esd, Etfb, Ethe1, F10, F5, Fabp1, Fabp7, Fah, Fam120a, Fbp1, Fbxo9, Fbxw5, Fem1b, Fetub,
Fgb, Fmc1, Fmo5, Fth1, G0s2, G6pc1, Gabarap, Gamt, Gc, Gckr, Gclc, Gdi2, Gk, Glod5, Gls2, Glul, Gne, Gnmt, Gsta3, Gstt3, Haao, Hadhb, Hectd1, Hibadh, Hmga2,
Hmgn1, Hnrnpk, Hnrnpm, Hp, Hrg, Hsbp1, Hsd17b12, Hsd17b6, Hspa5, Hspe1, Inhbe, Insig2, Itih3, Itih4, Ivd, Kank1, Kdelr1, Kdelr2, Kmo, Lamp2, Lcat, Ldha, Ldhal1, Lgals8, Lipc,
LOC120101643, LOC120102456, Lrpprc, Lsm14a, Ltap1, Manf, Mbd3, Mgst1, Micos10, Mif, Mogs, Mrfap1, Mrpl11, Mrpl15, Mrpl18, Mrpl27, Mrps35, Msantd4, Mtch2, Mxd4, Myh9, Ndfip1, Ndufa3, Ndufa5, Ndufb5,
Ndufb7, Ndufs2, Ndufv2, Ninj1, Nipsnap3a, Nit1, Nlgn2, Nme2, Nnt, Notch2, Npm1, Nr1h4, Nrep, Nt5e, Nudt4, Nudt7, Nupr1, Oaf, Os9, Osgin1, Otc, P4hb, Pacc1, Pah, Papss2,
Park7, Pbld1, Pcbp1, Pck1, Pdia3, Pecr, Perp, Pex13, Pfdn5, Pgk1, Pgrmc1, Pigr, Pklr, Plekhb1, Polr2g, Pon1, Pon2, Popdc2, Ppa1, Ppcs, Ppif, Ppp1r3c, Ppp2ca, Prdx1, Prelid1,
Proc, Prph, Psma1, Psmb3, Psmc1, Psme2, Psme4, Psmg1, Pts, Pttg1ip, Puf60, Pxmp2, Pyroxd2, Rab5if, Rad23b, Rbbp7, Rbm39, Rbp1, Rcbtb2, Rcl1, Reep6, Reln, RGD1561181, RGD1565889, Rida,
Rnase4, Rnaset2, Rnf130, Rpl10a, Rpl23, Rpl32, Rpl39, Rps11, Rps17, Rps20, Rps3a, Rps8, Rpsa, RT1-Da, Sdf4, Sdhb, Sdhd, Sec11a, Sec11c, Selenbp1, Serpina3m, Serpind1, Serping1, Sert1, Slc22a1,
Slc25a20, Slc25a30, Slc27a2, Smim14, Snrpb, Snrpel1, Snw1, Snx3, Sod1, Sod2, Son, Sparc, Spcs3, Srd5a1, Srsf11, Ssna1, St3gal6, Stard10, Stard7, Stt3b, Sult1a1, Sult2a1, Sumo3, Sypl1, Tars1,
Tcp1, Tgoln2, Tm4sf4, Tm9sf1, Tm9sf2, Tmbim6, Tmed2, Tmem150a, Tmem183a, Tmem205, Tor1aip1, Tpt1, Tram1, Trappc13, Tsc22d1, Txn1, Txnip, Ugp2, Upb1, Uqcrh, Urah, Vdac3, Vegfa, Vkorc1, Vmp1,
Vps51, Wbp1l, Wsb2, Xpo7, Zc3h15-ps3, Zfand6, Zfp36l1
